# LJP005 HT29 24H-NVP-BEZ235-0.12

Organism: Homo sapiens
Source: Enrichr library LINCS L1000 Chem Pert
Set type: genes differentially expressed after treatment with a drug or compound
Resource: https://clue.io/

Up-regulated or higher (111):
AMIGO2 ANXA4 ARMCX1 ASAH1 ATP9A BACE2 BEX1 BHLHE41 BNIP3L BTG1 CCNG2 CD200 CD47 CD55 CDK19 CP CTSA CYP4B1 DAB2 DENND2D DEPP1 DUSP3 DUSP6 EDN1 EEF1A2
EFNA1 EIF3L EIF4A2 ENO1 ERBB2 ERBB3 ETV1 F5 FOXO4 GATAD1 GOLGA8A GPNMB GPR137B GRAMD2B H2AC25 HLA-E HNMT HOOK2 IDS IGBP1 ITM2B KLF6 LDOC1 LEPROT LGALS3
LGALS3BP LIMCH1 MAFF MBNL2 MFAP5 MTMR11 MVP MX2 MXI1 NDRG1 NEAT1 NEDD9 NOP53 OGT OPHN1 ORAI3 P2RX4 PCMTD2 PDZK1IP1 PIEZO2 PLPP2 PNRC1 POLD4 POLR1D PSAP
PSMB8 PTN RAB4A RAP1GAP RHOQ RIOK3 RPL37A RPL38 RPS11 RSRP1 SEL1L3 SELENOP SERPINB1 SLPI SNHG32 SPATA20 SPRED2 SQSTM1 STON1 STXBP1 SULT1A1 TCFL5 TM4SF1 TMC5 TMEM59
TNFSF10 TPP1 TRAPPC6A TRIB2 TRIM2 VAT1 VDAC1 VEGFA VNN1 WDTC1 ZC2HC1A

Down-regulated or lower (99):
- ABCE1 (ATP binding cassette subfamily E member 1)
- ACAT2 (acetyl-CoA acetyltransferase 2)
- ACOT7 (acyl-CoA thioesterase 7)
- ALDH1A3 (aldehyde dehydrogenase 1 family member A3)
- ANP32E (acidic nuclear phosphoprotein 32 family member E)
- ASF1B (anti-silencing function 1B histone chaperone)
- AURKA (aurora kinase A)
- BIRC5 (baculoviral IAP repeat containing 5)
- BUB1 (BUB1 mitotic checkpoint serine/threonine kinase)
- CCL5 (C-C motif chemokine ligand 5)
- CCNA2 (cyclin A2)
- CCND2 (cyclin D2)
- CCNF (cyclin F)
- CDC20 (cell division cycle 20)
- CDC25A (cell division cycle 25A)
- CDC6 (cell division cycle 6)
- CDK1 (cyclin dependent kinase 1)
- CDK2 (cyclin dependent kinase 2)
- CDKN3 (cyclin dependent kinase inhibitor 3)
- CENPN (centromere protein N)
- CENPU (centromere protein U)
- CEP55 (centrosomal protein 55)
- CHEK2 (checkpoint kinase 2)
- CKS1B (CDC28 protein kinase regulatory subunit 1B)
- CKS2 (CDC28 protein kinase regulatory subunit 2)
- CSTA (cystatin A)
- CXCL12 (C-X-C motif chemokine ligand 12)
- DBF4 (DBF4-CDC7 kinase regulatory subunit)
- DLGAP5 (DLG associated protein 5)
- DTL (denticleless E3 ubiquitin protein ligase adapter)
- EED (embryonic ectoderm development)
- EREG (epiregulin)
- EZH2 (enhancer of zeste 2 polycomb repressive complex 2 subunit)
- FABP5 (fatty acid binding protein 5)
- FEN1 (flap structure-specific endonuclease 1)
- FOXM1 (forkhead box M1)
- GATA3 (GATA binding protein 3)
- GINS1 (GINS complex subunit 1)
- GINS2 (GINS complex subunit 2)
- GZMK (granzyme K)
- H2AX (H2A.X variant histone)
- HIGD1A (HIG1 hypoxia inducible domain family member 1A)
- HMGB2 (high mobility group box 2)
- HMGCS1 (3-hydroxy-3-methylglutaryl-CoA synthase 1)
- HPRT1 (hypoxanthine phosphoribosyltransferase 1)
- IDI1 (isopentenyl-diphosphate delta isomerase 1)
- IGKC (immunoglobulin kappa constant)
- IGL (immunoglobulin lambda locus)
- KIF20A (kinesin family member 20A)
- KPNA2 (karyopherin subunit alpha 2)
- KRT6A (keratin 6A)
- LBR (lamin B receptor)
- LIG1 (DNA ligase 1)
- LMNB2 (lamin B2)
- LTF (lactotransferrin)
- MAD2L1 (mitotic arrest deficient 2 like 1)
- MARS1 (methionyl-tRNA synthetase 1)
- MCM10 (minichromosome maintenance 10 replication initiation factor)
- MCM3 (minichromosome maintenance complex component 3)
- MCM4 (minichromosome maintenance complex component 4)
- MCM5 (minichromosome maintenance complex component 5)
- MELK (maternal embryonic leucine zipper kinase)
- MYBL2 (MYB proto-oncogene like 2)
- MYCBP (MYC binding protein)
- NCAPH (non-SMC condensin I complex subunit H)
- NEK2 (NIMA related kinase 2)
- NR2F2 (nuclear receptor subfamily 2 group F member 2)
- NUSAP1 (nucleolar and spindle associated protein 1)
- ODC1 (ornithine decarboxylase 1)
- PBK (PDZ binding kinase)
- PDHX (pyruvate dehydrogenase complex component X)
- PEG10 (paternally expressed 10)
- PHGDH (phosphoglycerate dehydrogenase)
- PLK1 (polo like kinase 1)
- POLD2 (DNA polymerase delta 2, accessory subunit)
- PRC1 (protein regulator of cytokinesis 1)
- PSAT1 (phosphoserine aminotransferase 1)
- RACGAP1 (Rac GTPase activating protein 1)
- RAD23B (RAD23 nucleotide excision repair protein B)
- RFC3 (replication factor C subunit 3)
- RFC5 (replication factor C subunit 5)
- RRM1 (ribonucleotide reductase catalytic subunit M1)
- RRM2 (ribonucleotide reductase regulatory subunit M2)
- SLC7A5 (solute carrier family 7 member 5)
- SMC2 (structural maintenance of chromosomes 2)
- SNRPA1 (small nuclear ribonucleoprotein polypeptide A')
- SUB1 (SUB1 regulator of transcription)
- SUV39H1 (SUV39H1 histone lysine methyltransferase)
- TIMELESS (timeless circadian regulator)
- TMPO (thymopoietin)
- TOP2A (DNA topoisomerase II alpha)
- TRBC1 (T cell receptor beta constant 1)
- TRIP13 (thyroid hormone receptor interactor 13)
- TSPAN13 (tetraspanin 13)
- TUBG1 (tubulin gamma 1)
- UBE2C (ubiquitin conjugating enzyme E2 C)
- UBE2S (ubiquitin conjugating enzyme E2 S)
- VRK1 (VRK serine/threonine kinase 1)
- YKT6 (YKT6 vesicular SNARE protein)
